JMW-MITF1
Homo sapiens, Enrichr library LINCS L1000 Chem Pert Consensus Sigs

Set type: genes differentially expressed after treatment with a drug or compound
Resource: https://maayanlab.cloud/sigcom-lincs/#/Download

Up-regulated or higher (248):
ABCC3 ABCC4 ABLIM1 ACP6 ACSL1 ACSM3 AKR1C3 AMIGO2 AMMECR1 ANPEP AQP3 AQP9 AREG ATP13A3 AUTS2 BASP1 BCL2L1 BHLHE41 BICC1 BRD4 BST2 C1RL C4BPA CA12 CALM3
CALML3 CCL17 CCL18 CCL22 CCN5 CD52 CDA CELSR1 CENPB CHD1L CHN1 CIAO3 CIDEA CLCA2 CLIC2 COL7A1 CPA3 CPM CRCT1 CRIM1 CSNK2A1 CST6 CTBP2 CYP2C8 CYTIP
DCAF8 DENND1B DEPP1 DKC1 DPYD DRAM1 DSG1 DUSP4 ECM1 ECPAS EDN1 EFNA5 EIF3B EML3 ENG ERBB2 EREG ERG ESR1 FASN FBXO28 FCHO1 FCN3 FGFR3 FOSL1
FXYD5 G6PD GNA15 GNG11 GPSM2 GRINA GSTP1 GUCY1A1 HABP2 HDGF HMGA1 HOMER3 HOPX HOXB2 HOXB6 IGFBP4 IGLL1 IL18 IL7R IPO13 IRAK1 IRS2 ITGBL1 IVL JADE2
JCHAIN JUND KEAP1 KIAA0753 KLK10 KRT1 KRT14 KRT16 KRT17 KRT23 KRT6A KRT6B KRT7 LAMA5 LAMC1 LAMP3 LDHB LIMCH1 LRIG1 LTBP2 LTBP3 LY75 LYPD3 MAP7 MAST4
MAVS MCL1 MCOLN1 ME3 MGLL MKNK1 MMD MMP19 MN1 MREG MRPS16 MTHFD1 MTMR1 MUC16 MYB MYH10 MZB1 NAV2 NCOA2 NPAS2 NPEPL1 NRIP1 NSFL1C NT5E NUP62
NVL PALMD PARVB PCK1 PDE2A PFKFB3 PFKM PI3 PIK3CA PIM1 PKD2 PKP1 PKP3 PLTP PMM2 POU2AF1 PPL PRAME PRPF3 PRR5 PRR7 PRSS21 PSD3 PSMF1 PTPN3
PUM3 RAD23B RASGRP1 RCN1 RFNG RGCC RGS20 RHCG RHOD RIN2 RIPK4 ROCK2 RRP12 S100A12 S100A7 S100A8 S100A9 SCEL SCGB2A1 SEC14L1 SEMA3C SERPINB2 SETDB1 SH2B2 SH3TC1
SHB SHROOM2 SIK1 SIRPA SLC22A1 SLC35F2 SLC3A1 SLC4A2 SLPI SLTM SMAD7 SPAG1 SPINK2 SPON1 SPRED2 SPRR1A SPRR1B SPRR2B SPRR3 SSBP2 TAPBP TARBP1 TDRD12 TES TFAP2C
TFPI2 THBS1 TMPRSS3 TNFAIP3 TNS3 TRAF5 TRIM29 TSKU UGDH VDR VNN1 VPS51 VPS72 VTCN1 WDR43 WNT5A WT1 XPO7 ZEB1 ZFP36L2 ZNF185 ZNF395 ZNF750

Down-regulated or lower (247):
ABAT, ABHD3, ACOT7, ACTA2, ACTC1, ACTG2, ADIRF, AGPAT5, AGT, AKAP12, ALDH1A2, ALDH1A3, ANXA2, ANXA3, ANXA5, ANXA6, AP3S1, ARG2, ARHGAP6, ARHGEF6, ARL6IP1, ARPC5, ASCL1, ASS1, ATP6V0E2,
BCAS1, BEX1, CACNA2D3, CALCA, CALCRL, CAPN6, CCDC59, CCK, CCNB1, CCNG1, CCNG2, CD93, CD99, CDH2, CDKN3, CDS1, CFD, CGRRF1, CHGB, CHMP2B, CKB, CLCA1, CLEC2B, CLIC1, CNN1,
COL14A1, COL15A1, COPS4, CORO1A, CPD, CPE, CPQ, CRISPLD2, CST3, CTSH, DBI, DHRS2, DLK1, DUOX2, EIF1AY, EIF5A, ENOPH1, ENPP1, FABP5, FAM162A, FCER1G, FCGBP, FGF13, FGL2, FKBP1B,
FOXF1, FRZB, FUT8, FXYD3, G3BP2, GATA6, GATM, GCH1, GNG7, GPC3, GPN3, GPRASP1, GRB2, GSTA4, GTF2B, HHEX, HIGD1A, HMGB2, HOXC6, HS3ST1, HSPB8, IDI1, IFIT1, IFITM2, IFITM3,
IFT25, IGFBP5, INPP5F, IQGAP2, ISG15, ISL1, ITGA6, ITM2A, JPT1, KCNE4, KCNJ16, KDM5D, KIF1A, KRT19, LAMP5, LGALS1, LIPG, LMO4, LPAR6, LYZ, MAB21L2, MAF, MAP1LC3B, MARCKSL1, MATN2,
MGP, MS4A6A, MSMB, MT1E, MT1F, MT1G, MT1H, MXRA5, MXRA7, NAAA, NAP1L3, NCAM1, NEBL, NEFH, NEFM, NHERF1, NID2, NPTN, NR1D2, NR4A2, NUPR1, OGN, OLFM1, OLFM4, OPHN1,
OSR2, OXA1L, P2RY14, PADI2, PAQR3, PARM1, PCP4, PDGFD, PEG3, PGAM1, PIN1, PKIA, PLA2G2A, PLK2, PLPP1, PLXDC1, POSTN, PPP3CA, PRPH, PTPRN2, PTTG1, RAD51C, RAP1GDS1, RARRES2, RBP1,
RCAN1, REEP5, REG1A, RGS10, RHOBTB3, RNASET2, RNF103, RNF128, RPS4Y1, RTN2, S100A10, S100B, S100P, SAT1, SCD5, SCG2, SDC2, SELENOP, SELENOW, SERPINA3, SERPINB9, SERPINF1, SFRP1, SH3BGR, SKAP2,
SLC17A6, SLC26A4, SLC2A10, SLC35G2, SNX10, SNX7, SOBP, SORD, SPARCL1, SPATS2L, SPINK4, SST, STC1, STIMATE, STMN2, SULT1A1, SYT1, TCEAL2, TCN1, TCTN2, TENT5A, TF, TFF1, TFF3, TFPI,
TG, TGFBI, TIMP3, TMEM14A, TMEM176B, TMSB15A, TMT1A, TNFSF10, TRIM22, TRIM36, TSPAN1, TSPAN8, TXNL4A, TYROBP, UBE2D3, UCP2, UST, VAMP1, VPS35, WASHC3, ZFPM2, ZNF652
